quipazine
Homo sapiens, DSigDB

Evidence: expression signature from Connectivity Map microarrays

Down in PC3 cells (2):
- TAF15 (TATA-box binding protein associated factor 15)
- NPM3 (nucleophosmin/nucleoplasmin 3)
